Organism: Homo sapiens
Source: Enrichr library Sciplex Drug Perturbation Signatures 2025
Set type: genes differentially expressed after treatment with a drug or compound
Resource: https://jaspar.elixir.no/

Up-regulated or higher (497):
AAK1, ABL2, ABTB2, ACLY, ACTN4, ACVR1, ADAM17, ADNP, AFG2A, AGAP1, AGFG1, AHNAK2, AKR1B10, AKR1C2, ALCAM, ALDH1A1, ALDH3A2, AMBRA1, AMIGO2, ANAPC16, ANLN, ANP32A, ANXA2, ANXA4, ANXA7,
ANXA8L1, AP1S3, AP4S1, AQR, AREG, ARHGAP11B, ARID1A, ARID2, ARTN, ASAP1, ASH1L, ASPHD1, ASPM, ATAD2, ATAD5, ATF6, ATG9A, ATP11C, ATRX, ATXN2, BAZ1A, BHLHE40, BICC1, BICD1, BLOC1S1,
BMPR2, BNIP2, BPTF, BRCA1, BRD1, BRD2, BRD4, BRI3BP, BRIP1, BTG1, CALD1, CALM1, CALM2, CALU, CAMK1D, CASK, CAVIN1, CBX5, CCDC186, CCDC57, CCND1, CCSER2, CCT2, CCT4, CCT5,
CCT7, CD151, CD24, CD320, CDC42EP4, CDC73, CDK6, CDKAL1, CEACAM19, CELSR1, CENPA, CENPF, CENPP, CEP112, CFH, CHKA, CHST11, CIP2A, CKAP2L, CKAP4, CLASP2, CLSTN1, CMIP, CNKSR3, CNOT1,
CNTN1, COA1, COA7, COL4A2, COL4A3, COL5A2, COP1, CORO1C, CPEB2, CRY1, CTNNA1, CUEDC1, CWC27, CXXC1, CYBA, DCBLD2, DCLK2, DEK, DESI2, DHX9, DIAPH1, DIAPH3, DIP2A, DLG1, DNHD1,
DNMBP, DOCK10, DSG2, DSPP, DST, DTD1, DTNB, DTX2, DYNC1LI1, DYNC2I1, ECT2, EEF1A1, EIF3H, EIF4G1, EIF4G3, EIF5AL1, EMC4, ENO1, EPB41L4A, EPRS1, EPS15, EXOC4, EXOC6B, FAM168B, FAM91A1,
FBXL17, FBXO17, FGF13, FLNA, FLNB, FLYWCH1, FOXK1, FRK, FRMD5, FTH1, FTL, FUS, G2E3, GALNT15, GALNT2, GAPDH, GAREM1, GCLC, GCNT2, GFM1, GLIS3, GNPDA1, GPC1, GPC6, GPX2,
GTF2H3, GTF3C1, GULP1, HACD3, HADHB, HCFC1, HDAC8, HDGF, HERC2, HIBADH, HLTF, HMMR, HNF1A, HNRNPD, HNRNPUL1, HSP90AA1, HSP90AB1, HSPA8, HSPB1, HSPD1, IDS, IFT81, IGF1R, IL1R1, IQCB1,
IQGAP3, ITGB1, ITPR2, ITPRID2, JAK1, JMJD1C, KAT6A, KDM2A, KDM5B, KDM5C, KIAA0232, KIF11, KIF18B, KIF23, KIF3B, KIF4A, KIFC3, KLF7, KLHL23, KMT2C, KPNA2, KPNB1, KRT18, KRT8, KRT81,
KTN1, KYNU, LBR, LCORL, LIMK1, LIN54, LMF2, LNPEP, LPIN1, LRBA, LRIG2, LRP6, LRRK1, LUZP1, MACF1, MACROH2A2, MAP1B, MAP3K11, MAP3K20, MAP4, MAP4K3, MAP7, MARCHF5, MCM4, MCM8,
MED13, MED13L, MED27, MELK, MGAT5, MGST1, MIB1, MICU1, MINDY2, MKI67, MLEC, MLXIP, MLXIPL, MORC4, MRPS34, MSN, MUSK, MYL6, NAA25, NALF1, NAT8, NBEAL1, NCBP1, NCOA3, NDC1,
NDUFAF5, NDUFS1, NEMF, NFE2L1, NIPBL, NOL10, NOP56, NPLOC4, NQO1, NR3C1, NRCAM, NRP1, NSMCE2, NTRK3, NUP160, NUP35, NUP98, NUSAP1, OPA3, OPN3, OS9, OSBPL10, OSTM1, PA2G4, PAPSS2,
PCDH9, PCM1, PDCD11, PDE10A, PDE1C, PDE3A, PDIA4, PDS5A, PDSS2, PDXK, PEAK1, PHACTR4, PHGDH, PHPT1, PIBF1, PILRA, PITPNM2, PLD5, PLEC, PLEKHA6, PLPP1, PMEPA1, POC5, POLE, POLE2,
POLK, POU2F1, PPP1R12A, PPP1R12B, PPP1R15B, PPP6R3, PRICKLE2, PRKD1, PRKRIP1, PROCR, PRR11, PRR12, PRRC2C, PSD3, PSMB5, PSMD1, PSPC1, PTGR1, PTK2, PTPN14, PTPRJ, PUS7, PYGO1, QRSL1, QTMAN,
R3HDM2, RAB10, RAB33B, RABEPK, RAD51B, RAI14, RBBP8, RBFOX2, RBM47, RC3H2, RCC1, RHEB, RHOC, RNASE1, RNF213, ROBO1, ROCK2, RPL35, RPL8, RPS17, RPS19, RPS2, RPS23, RPS27, RPS3,
RPS6, RPS6KB1, RPS6KC1, RREB1, RRM2, RSBN1L, RSRC1, RTN4, S100A10, S100A6, SCD, SEC31A, SELENOI, SEMA3C, SERPINE1, SERPINI1, SESTD1, SET, SFTPA2, SFXN5, SH3D19, SKAP2, SLC25A2, SLC4A2, SLC6A6,
SLC7A11, SLCO3A1, SLIT3, SMARCA5, SMC4, SMG5, SMYD4, SNRNP70, SNRPB, SPATS2, SPECC1, SPIDR, SPTBN1, SREBF1, SRGAP2, SSR1, STAT3, STAU2, STIL, STT3B, SUMO2, SYNE2, SYNM, SYNRG, TAGLN2,
TARS1, TBC1D5, TBL1XR1, TCF12, TEAD1, TENM3, TET2, TGFBI, TK1, TKT, TLE1, TLN1, TM4SF1, TM4SF20, TMED3, TMED5, TNKS, TNS3, TOP2A, TPD52, TPI1, TPM3, TPX2, TRAK1, TRAM1,
TRAPPC8, TRIM28, TRIO, TRIP11, TSPAN14, TSR1, TTLL4, TUBA1C, TUBB4B, TXNL4A, U2SURP, UBC, UBTF, UCK2, USP14, USP15, USP9X, VCP, VDAC2, VEZF1, VEZT, VKORC1L1, VOPP1, VPS13D, WDHD1,
WRN, XPC, XPO1, XPR1, XRCC4, YAP1, YWHAB, ZBTB35, ZC3H4, ZFAND5, ZFP36L1, ZMIZ1, ZMYND8, ZNF217, ZNF254, ZNF280D, ZNF292, ZNF500, ZNF566, ZNRF1, ZRANB3, ZSWIM6

Down-regulated or lower (500):
ABCB7 ABCC1 ABCC3 ABCC4 ABCG1 ABHD2 ABL1 ACBD6 ACIN1 ACSL3 ACTN1 ACTR2 ADCY8 AGR2 AHCYL1 AK1 AKAP13 AKAP9 AKR1C1 AKT3 ALDH3B1 ALG8 ANK3 ANKRD17 ANKRD28
ANKRD36 ANO10 APBB2 APP ARHGAP18 ARHGAP26 ARHGAP5 ARHGDIA ARHGEF12 ARHGEF28 ASPH ATAD2B ATG5 ATP2A2 ATP2B1 ATP6V1D ATXN1 AVL9 B4GALT5 BCAS3 BCL2L13 BICDL1 BIRC6 BLTP3B BMERB1
BMPR1A BRAF BRD7 BRMS1L BRWD3 BSG CA12 CACNA1D CALCOCO2 CARS1 CCM2 CDC42SE2 CDH17 CDK19 CEP95 CFDP1 CHGB CHORDC1 CKAP5 CLASP1 CLIP2 CMC1 CNTNAP3 CNTNAP3B COL4A5
CP CPT1A CRIM1 CRK CSGALNACT1 CSNK2A2 CSTPP1 CTBP2 CTDSPL CTSD CTSL CUL4A CUX1 CYB5B CYP24A1 CYTH3 DAPK1 DDX50 DENND1A DENND4A DENND5B DHX57 DIS3L DOCK11 DOCK4
DOCK5 DOCK8 DPM1 DPYSL2 DSTN DUSP16 EDARADD EEF2 EFNA5 EFR3A EHBP1 EHMT1 EIF2AK2 EIF2AK3 EIF2S2 EIF4E EML4 ENOSF1 EPHX1 EPS8 ERBB3 ERC2 ERGIC2 ERMP1 ERRFI1
ESCO1 ETFA EVA1C EVI5 EZR FAM107B FAM168A FBL FBXW8 FCGBP FCHSD2 FEZ2 FGD4 FGD6 FGG FHIT FKBP5 FMNL2 FN1 FNDC3B FOCAD FOSL1 FRMD3 FZD6 GARRE1
GCC2 GDNF GEN1 GLG1 GOLGB1 GOLIM4 GPATCH8 GPCPD1 GPD2 GPRC5A GRID1 GRIN2D HACD1 HADHA HERC1 HIF1A HIP1 HIPK2 HIPK3 HKDC1 HNRNPC HSPA9 IBTK IGFBP4 IGSF11
IL13RA1 IMMP2L IMPDH1 INO80 IRS2 ITGA3 ITGAV ITGB5 JUP KANSL1 KIAA1958 KLF12 KLF3 KMT2E KPNA4 LARGE1 LIMCH1 LINGO2 LIPH LITAF LMAN1 LOC112694756 LONP2 LPGAT1 LPP
LRIF1 LRMDA LRP12 LRP5 LRP8 LRPPRC LSM14A LUC7L3 MACROD2 MBTPS2 MCM7 MCPH1 MCTP1 MCU MDFIC MDN1 MED29 MEF2D METTL16 MINK1 MKLN1 MLPH MORF4L1 MORF4L2 MTCH2
MTHFD1L MTMR3 MTUS1 MUC13 MUC5AC MUC5B MYADM MYO15B MYO18A MYO1E MYOF N4BP2L2 NAV3 NCOA2 NECTIN2 NFAT5 NFATC2IP NFATC3 NFIB NINL NLGN4Y NME7 NNMT NONO NOP58
NOSTRIN NPAS2 NPTN NR4A2 NRDC NRG1 NRG2 NRIP1 NTN4 NUP88 NVL OLA1 OPHN1 OSGIN2 PABPC1 PAFAH1B2 PAK4 PARD3 PARK7 PATJ PCBP2 PCCA PCDHB16 PCMT1 PDE7B
PDE8A PDIA6 PDLIM5 PDPR PFN1 PHACTR2 PHC3 PHF12 PHF14 PHF21A PHIP PHYKPL PIK3CB PIKFYVE PKM PKN1 PLA2G4A PLCB4 PLD3 PLEKHA1 PLIN3 PLXNB2 PM20D1 PMPCA POFUT1
POLDIP3 POLR3C POTEF PPFIBP1 PPP4R1 PPP4R3A PRDX4 PRKCA PRKCI PRKDC PROSER3 PSEN1 PSMD11 PSME3IP1 PTAR1 PTEN PTGS2 PTP4A2 PTPN12 PTPN9 PTPRS PUM2 PXDN R3HDM1 RAB1A
RAB21 RAD9A RALGAPA2 RAP1B RAP1GAP2 RAPH1 RARRES1 RASA2 RASSF3 RBFOX3 RBM33 RBMS1 RBMS2 RCN1 RERE RHPN2 RICTOR RIOK3 RNF145 RORA RPAP3 RPL18 RPL31 RPLP2 RPRD2
RPS11 RPS16 RPS29 RPS8 RPTOR RUFY1 RUSC2 SBF2 SBNO1 SEC24A SECISBP2 SEL1L3 SENP2 SEPTIN10 SERPINA2 SETBP1 SETDB1 SF3B1 SHANK2 SHLD1 SIL1 SIPA1L3 SLC12A2 SLC12A6 SLC16A4
SLC22A23 SLC22A3 SLC23A1 SLC35F3 SLC38A1 SLTM SMAD2 SMAP1 SMARCAD1 SMARCC1 SMIM14 SMOX SNTB2 SNX29 SPART SPG11 SPPL3 SREBF2 SSH1 SSH2 ST6GAL2 STRN3 SUGP2 SUMF1 SUPT3H
SUPT6H SVIL SYT1 SYTL2 TACC1 TAF1B TAF2 TANC1 TANC2 TANK TAOK3 TAPBP TASOR2 TBC1D15 TBC1D8 TBL1X TCF7L2 TECPR2 TFPI THEM4 THOC2 THRB THSD4 THSD7A TLK1
TM9SF3 TMC5 TMCC1 TMEM156 TMEM184B TMEM44 TMEM65 TMTC3 TNFRSF10D TNFSF15 TNPO1 TNRC6B TOGARAM1 TP53 TP53I3 TPM4 TPT1 TRAPPC9 TSG101 TSPAN4 TTC17 TTLL6 TUT4 TXN2 TXNRD1
TYW1 UBA2 UBAP2 UBASH3B UBE2D2 UBE2K UBE2Z UBE3A UBE3D UBE4A UGGT2 USP3 USP36 USP48 USP6NL UTRN VAC14 VAPA VIRMA VPS13B VPS13C VRK1 VWA8 WDFY2 WDR20
WDR35 WDR44 WDR70 WIPF1 WTAP WWOX WWTR1 XPNPEP3 XPO4 XRCC5 YBX3 YWHAE ZC3HAV1 ZCCHC7 ZFAND6 ZFC3H1 ZFHX3 ZFYVE9 ZMYM2 ZNF3 ZNF331 ZNF496 ZNF704 ZNF780B ZSWIM7

Gene set: A549 VANDETANIB 100NM 24H
